Set: CRCGN008_HEPG2_24H:D10
Species: Homo sapiens
Database: Harmonizome dataset Carcinogenome Chemical Perturbation Carcinogenicity Signatures
Description: 2-ethyl-2-hexenal 4.95 um perturbation at 24 h in HEPG2 (Carcinogenome)
Set type: small molecule perturbation
Association: gene-small molecule perturbation associations by differential expression of gene following small molecule perturbation
Measurement: gene expression by L1000 assay

Increased expression (34):
- UBQLN2 (ubiquilin 2)
- ABCC5 (ATP binding cassette subfamily C member 5)
- P4HTM (prolyl 4-hydroxylase, transmembrane)
- STK10 (serine/threonine kinase 10)
- ABHD6 (abhydrolase domain containing 6, acylglycerol lipase)
- PRR15L (proline rich 15 like)
- HLA-DRA (major histocompatibility complex, class II, DR alpha)
- EGF (epidermal growth factor)
- VGLL4 (vestigial like family member 4)
- HEBP1 (heme binding protein 1)
- ADAT1 (adenosine deaminase tRNA specific 1)
- IKBKE (inhibitor of nuclear factor kappa B kinase subunit epsilon)
- MAP7 (microtubule associated protein 7)
- CHEK2 (checkpoint kinase 2)
- SOCS2 (suppressor of cytokine signaling 2)
- TNIP1 (TNFAIP3 interacting protein 1)
- TBP (TATA-box binding protein)
- RELN (reelin)
- STXBP2 (syntaxin binding protein 2)
- IKZF1 (IKAROS family zinc finger 1)
- CEP57 (centrosomal protein 57)
- WDTC1 (WD and tetratricopeptide repeats 1)
- GATA2 (GATA binding protein 2)
- USP6NL (USP6 N-terminal like)
- NPC1L1 (NPC1 like intracellular cholesterol transporter 1)
- RBL2 (RB transcriptional corepressor like 2)
- CD33 (CD33 molecule)
- DNAJB2 (DnaJ heat shock protein family (Hsp40) member B2)
- KLHL9 (kelch like family member 9)
- SHB (SH2 domain containing adaptor protein B)
- TEC (tec protein tyrosine kinase)
- TCEAL1 (transcription elongation factor A like 1)
- NSDHL (NAD(P) dependent 3-beta-hydroxysteroid dehydrogenase NSDHL)
- CDCA4 (cell division cycle associated 4)

Decreased expression (30):
- CASP7 (caspase 7)
- OXA1L (OXA1L mitochondrial inner membrane insertase)
- NCK1 (NCK adaptor protein 1)
- WASHC4 (WASH complex subunit 4)
- NT5DC2 (5'-nucleotidase domain containing 2)
- LDHD (lactate dehydrogenase D)
- VAT1 (vesicle amine transport 1)
- SLC7A5 (solute carrier family 7 member 5)
- ZNF586 (zinc finger protein 586)
- TCERG1 (transcription elongation regulator 1)
- PKIG (cAMP-dependent protein kinase inhibitor gamma)
- CCNB2 (cyclin B2)
- CAB39 (calcium binding protein 39)
- FIS1 (fission, mitochondrial 1)
- CCNB1 (cyclin B1)
- ATP6V1D (ATPase H+ transporting V1 subunit D)
- NRIP1 (nuclear receptor interacting protein 1)
- CLCA4 (chloride channel accessory 4)
- TLR3 (toll like receptor 3)
- EXT1 (exostosin glycosyltransferase 1)
- CCP110 (centriolar coiled-coil protein 110)
- FER (FER tyrosine kinase)
- RBM34 (RNA binding motif protein 34)
- CEACAM7 (CEA cell adhesion molecule 7)
- PDLIM1 (PDZ and LIM domain 1)
- BMP4 (bone morphogenetic protein 4)
- SLC2A6 (solute carrier family 2 member 6)
- DNAJB6 (DnaJ heat shock protein family (Hsp40) member B6)
- NUPR1 (nuclear protein 1, transcriptional regulator)
- ADPRM (ADP-ribose/CDP-alcohol diphosphatase, manganese dependent)
